Gene set: CPC018 A549 6H-vesamicol-10.0
Species: Homo sapiens
Database: Enrichr library LINCS L1000 Chem Pert
Set type: genes differentially expressed after treatment with a drug or compound
Resource: https://clue.io/

Up-regulated or higher (64):
ADAMTS8 ADCY9 ADD3 AFF1 ANKRD34C ARIH1 ATXN2L BMP10 C1orf35 CCKBR CEP104 CLDN15 CLN8 CLTB COCH COPZ1 CPN2 CSK CTSE CYP2R1 CYP51A1 DERA DLD DPF2 DUSP11
EDEM1 HACL2 HSPG2 HUNK IGFBP1 INF2 ITGA5 KIF18B LOX LRPAP1 MAP2K2 MTMR7 NBR1 NDUFS3 NFIB NPAS2 NPRL3 NRXN2 PAGR1 PATJ PEBP1 PIGF PLEKHH3 POU3F2 PPFIBP2
PRAF2 PTPN21 RASA1 RPL23AP7 TAF5 TAF6 TFEB TICAM1 TM4SF1 UBR7 WNT7A WSB2 YRDC ZKSCAN4

Down-regulated or lower (24):
ASAP3, ATXN7L1, UBE2J1, GATA3, CIB2, CD86, HEG1, IGF1R, ADGRB3, GCAT, ABCA2, CEACAM5, ASGR2, CCL5, BBX, ANK1, BECN1, BLK, APOC4, DYNC2LI1, COPS8, GNA11, CLEC4M, ARID4B
